# ACACA

Organism: Homo sapiens
Source: Harmonizome dataset CM4AI KOLF21J CRISPRi Gene Perturbation Atlas
Set type: gene perturbation
Association: gene-gene perturbation associations by differential expression of gene A following perturbation of gene B
Measurement: gene expression by RNA-seq

acetyl-CoA carboxylase alpha. Acetyl-CoA carboxylase (ACC) is a complex multifunctional enzyme system. ACC is a biotin-containing enzyme which catalyzes the carboxylation of acetyl-CoA to malonyl-CoA, the rate-limiting step in fatty acid synthesis. There are two ACC forms, alpha and beta, encoded by two different genes. ACC-alpha is highly enriched in lipogenic tissues. The enzyme is under long term control at the transcriptional and translational levels and under short term regulation by the phosphorylation/dephosphorylation of targeted serine residues and by allosteric transformation by citrate or palmitoyl-CoA. Multiple alternatively spliced transcript variants divergent in the 5' sequence and encoding distinct isoforms have been found for this gene. [provided by RefSeq, Jul 2008] (NCBI Entrez Gene Database, 31)

Increased expression (319):
SPDYE17, HSBP1L1, GCKR, NTN5, LGI1, SPDYE2B, PRELP, DEFB134, SMTNL1, DAO, SLC47A2, SHCBP1L, PSORS1C2, LPAR5, FAM178B, FAM209A, PCDH12, OR2A12, KLF5, LMX1B, CXCL17, CERKL, FOXP2, GAD1, P2RX7,
ENPP3, ATAD3C, CALML6, NFIX, MYO7A, GSTT2B, YY2, ZNF467, EGFLAM, PCDHB8, ABCC9, TNFRSF13C, PI15, IL2RB, CELF3, CX3CL1, ADGRE3, SLC26A4, PARP3, SCN2B, UGT1A8, NDST4, SYNPO2L, TNS4, UPP2,
SPNS2, RPS6KA2, OCSTAMP, PCP4L1, S100A3, NPIPA7, NPIPA8, ATOH1, BMP5, CLCN1, ITIH4, GNAT1, NRROS, BIRC7, AADACL3, LRRC55, PAX6, ARHGAP36, RFPL3, NPSR1, RSPO3, SSTR5, GPR22, SLC23A1, CA6,
ANKRD34A, TNFAIP3, TMEM132C, CCDC116, LOC114841035, GIPC3, UNC93A, YIPF7, AVPR1B, GPX2, LTB4R2, ADGRG3, LMNTD1, IFIT1B, MYL10, ZNF441, CD70, HTR3E, STYXL2, CFAP65, RAB6D, FAM240C, FAM240A, TMA7B, C20orf204,
H4C6, CPHXL, STPG3, H2AC1, ERFE, PCARE, CALHM5, EOLA1, GUCY1A1, IL16, ZAR1L, OR10AG1, C4orf17, TUBA3D, LTBP2, TMIE, IFIT2, NKX2-5, OR4N2, ACTL8, DNAI2, DNAI1, TBX22, RAET1E, CES3,
MAGEB3, AMBP, ZSWIM5, SAMD11, VCX3A, VCX3B, OR10K1, BARX1, S100G, CCR9, FOXI2, NPFF, C6orf118, CATSPERD, MEOX1, CKB, GPR75, CHRM4, CRYBA1, AGR3, TSPAN32, BOLL, PLA2G4E, OR3A1, CRYBA4,
STAB1, PCDHGB2, PTGDR, SLC17A8, ALOX5AP, TP63, GH2, FUT3, B4GALNT2, FCRLB, ANKRD55, ZC3H12A, SLC7A4, NUTM2A, EBF3, GFI1B, ETNPPL, WFDC9, SERPINA5, HPX, TMEM204, SERINC4, ENTPD3, APOC4, CYS1,
KCNS2, CEBPA, P2RX1, KCNK4, ITGA11, NIM1K, SLCO2B1, ASTL, ERICH6, KLK6, ZFP92, NLRC3, HSD17B2, EPHB3, SERPINB3, PRG2, GPR146, POU4F1, RSPH10B, CD226, MS4A12, DKK1, CXorf49C, R3HDML, WNT2,
TLDC2, UPK1B, DLEC1, CAMK1G, FAM161B, WAC, TPH1, CXorf58, KIF19, CHRDL2, CCNI2, PADI4, ATP6V0D2, MOS, TCAP, AQP1, LCP2, NAT16, DND1, GLT6D1, SHBG, RP1, NR5A1, GALNT15, CDCP2,
ANGPTL7, WFDC10A, GNB2, LRRN3, PCDHGA8, KCND1, CD48, PCDHGB1, NUDT13, LMO1, ETV6, NBPF19, PSMB2, SYT12, MAPK6, MLF1, CCZ1, RRN3, MRPL3, RPL8, NTMT2, CLPSL2, AKAP10, NPB, C8orf88,
CNPY2, CD40, ZNF45, DLK1, NPIPB2, EIF4EBP3, B4GALT1, GPS2, RNASEH2C, SMS, TMEM131, RND3, VIM, CEBPG, STAM, INPP5K, RET, RPS21-DT, NME4, YWHAQ, TMEM160, CPPED1, FAM234A, PFKP, SCRIB,
PHF21B, SMIM10L2B, SLC75A1, BLOC1S2, SNAPIN, DENND3, TFEB, HDAC10, RTN4IP1, NEIL2, STAC, TMEM223, TSPO, RAPGEF1, SLC13A3, JTB, ENOPH1, SRRM1, DNASE2, FUNDC1, FXYD1, GMFB, CAAP1, MED7, HLA-A,
TMT1B, MYL7, NIPSNAP3B, SERF1A, SNRPA1, DCLK2, TALDO1, TTC3, CD99L2, NSL1, S1PR2, HIGD2A, DSC2, PRDX2, NTM, STX3, C9orf40, TOMM70, DBI

Decreased expression (150):
DNAAF3, TBX6, PLD1, NPNT, SH2D4B, PEX12, PCDHA9, MDN1, PCDH17, ANKS4B, TNNI3K, OAS3, CRLF2, DSCAML1, SUMO4, POMC, PODXL2, AQP4, C1QTNF2, TRMT10C, LOX, KLK3, KCNJ2, SLC16A6, SULT1A2,
CNGB1, FAM194C, OGA, PLPPR5, C1QTNF12, NPIPB15, ZNF442, MOB3C, LDHD, LAMA4, KCNJ4, GPATCH3, IGSF22, ZNF160, MCM3AP, CASKIN1, LGALS1, CARMIL1, PCCB, ITPKB, ANP32E, STX1A, ENG, USP47, TMEM170A,
APOBEC3F, EXOSC3, GIGYF2, SLC35D2, RAB3C, BAIAP2L1, DIXDC1, GTF2E1, RACGAP1, COMMD2, FBXO6, IKZF1, ASH1L, DDX17, SMC2, LIN9, U2SURP, GNPAT, UBA1, ACOT6, FBXO8, TINCR, POMK, MKRN2, NEK1,
ASCC2, TSC22D2, SLC25A12, EPHB4, STK25, SLC23A2, SLC17A5, CETN2, ZNG1A, CCDC90B, SGMS1, VSTM2B, MLXIPL, PWWP3B, ZNF583, AHCTF1, SPINK8, NAA50, PEX5, MTURN, ZNF740, PRPF18, RICTOR, SRRD, ACACA,
MTCH1, TASOR2, UNC119B, PPIE, CFAP97, AP1B1, RAB9B, METTL1, SIRT2, SEC14L4, PMFBP1, CCK, P3H1, AGMAT, YTHDF3, KRIT1, MSTO1, EEF2KMT, JMJD6, TFCP2L1, SEPTIN2, NXT2, COX19, ATP6V1G1, TAP1,
METTL23, CCNA2, G6PC3, GTF3C5, FUBP3, MPP2, SERPINB1, FAM110A, PER2, SMCO2, RBM25, ZNF808, ANKRD34B, HNRNPA3, SIRT3, PDP2, CENPA, C2CD3, PUM1, NUCLEOLIN, MLH3, STYX, TNNT2, USP33, DNAH7
